Gene list: Fluphenazine-2.5 mg/kg in Corn Oil-Rat-Liver-1d
Species: Rattus norvegicus
Database: Enrichr library DrugMatrix
Set type: genes differentially expressed in rat or human cells and tissues after a compound
Resource: https://ntp.niehs.nih.gov/drugmatrix/

Up-regulated or higher (341):
Abcb11, Abcc6, Acadm, Acadvl, Acox2, Adi1, Adora1, Adprs, Adra2b, Adss2, Agxt2, Aifm1, Akr1a1, Akr7a3, Alad, Anapc11, Anapc5, Aox1, Apoa1, Apoa2, Apoe, As3mt, Atp5f1c, Atp5mc1, Atp5mc3,
Atp5pb, Atp5po, Atp6v1h, Avpr1a, Bckdhb, Bkgd, Btf3, Bzw1, C18h18orf32, C2, C8b, Calm2, Ccdc47, Ccl6, Cd14, Cd302, Cdc50a, Cdh1, Cdk1, Cdkn1a, Cdo1, Cdv3l1, Cept1, Ciapin1, Cisd1,
Clk3, Clk4, Clpx, Coa5, Comt, Copb2, Cops4, Cops9, Cox19, Cox7b, Cpb2, Cpn1, Cul3, Cuta, Cxcl1, Cyp17a1, Cyp1a2, Cyp2a2, Cyp2c11, Cyp2c22, Cyp2c6, Cyp2f4, Dab2ip, Dars1, Ddc,
Dexi, Dgat2, Dhrs1, Uox, Dpyd, Dus1l, Echdc2, Eef1b2, Ei24, Eif2s1, Eif2s2, Eif3g, Eif5, Emc2, Ephx1, Etf1, F10, Fads2, Fahd2a, Fam98a, Fasn, Fbh1, Fbxw5, Fcna, Fem1b,
Fetub, Fh, Ftcd, Gadd45gip1, Gbe1, Gc, Glul, Gnb1, Gnmt, Gnpnat1, Grhpr, Grpel1, Gspt1, Gstm1, Gstt3, Gucy1b2, Haao, Hadh, Hmgn1, Hprt1, Hrg, HSD3B, Hspa8, Hspb3, Hspb8,
Hspe1, Iars1, Ilk, Immt, Insig2, Itpa, Ivd, Jade1, Kansl2, Kdelr2, Khk, Pnp, Lamtor1, Ldhal1, Ldhd, Lgals8, Lmbrd1, LOC302085, LOC685548, Lrp1, Luc7l2, Lyve1, Macroh2a1, Mal2, Mat1a,
Mbl1, Mcee, Mdh2, Mgmt, Mgst1, Mif, Mpnd, Mrfap1, Mrnip, Mrpl15, Mrpl16, Mrps24, Mrps7, Msrb1, Mtarc1, Mtarc2, Mtch2, Myd88, Myh9, Naxe, Ncbp1, Ndufa5, Ndufb11, Ndufs7, Nedd4,
Nedd8, Nipsnap1, Nit1, Nnt, Npm1, Nrbp2, Ola1, Optn, Orm1, Osbpl9, Ostf1, Pah, Papolb, Papss2, Park7, Parp16, Pbld1, Pcbp1, Pck1, Peli1, Pemt, Pfkfb1, Pgrmc1, Pitpnb, Plbd2,
Pmpca, Pmvk, Ppa1, Ppie, Ppp1r3c, Prdx4, Prelid1, Prkd3, Prodh1, Prodh2, Psma4, Psma5, Psma6, Psmb3, Psmb7, Psmc1, Psmc2, Psmd3, Psmd6, Psme1, Pttg1ip, Puf60, Pum3, Rab29, Rab5if,
Rad23b, Ranbp9, Rarres2, Rbm25l1, Rbm39, Rbm8a, Rbp1, Rbpms2, Rcl1, Reep6, RGD1564906, RGD1565157, Rnase4, Rnf10, Rpl21, Rpl23, Rpl32, Rps10, Rps11, Rps19, Rps20, Rps8, Rpsa, Rrbp1, Rsl1d1,
S100a16, Samm50, Sar1b, Sdf4, Sec11a, Sec23b, Sec63, Selenop, Serf2, Serpina10, Serpind1, Serping1, Sf3b2, Shfl, Shmt2, Sigmar1, Slc10a1, Slc22a1, Slc22a18, Slc25a33, Slc37a4, Slc66a2, Slco2b1, Snrpb, Snrpel1,
Snw1, Sod1, Sod2, Sparc, Spcs3, Sptbn1, Srek1ip1, St3gal6, Stac3, Stag1, Stbd1, Stmn1, Stmp1, Sub1, Sult1b1, Sult1e1, Sumo3, Swi5, Syt11, Tarbp2, Tbca, Tgoln2, Thoc5, Timm13, Timm23,
Timm8a1, Tm9sf2, Tmed10, Tmed7, Tmem126a, Tmem176a, Tmpo, Tprg1l, Tpt1, Tram1, Trap1, Tsku, Tst, Ttc13, Tubb4b, Txn1, Txnip, Ube2f, Ube2r2, Ube2z, Ubl3, Ubl4a, Ubqln1, Ugdh, Uqcc2,
Uqcrc2, Uqcrh, Urah, Use1, Uso1, Usp3, Usp5, Vtn, Wbp2, Wdr12, Wfdc2, Yipf1, Yipf5, Yrdc, Zfand6, Zfp36l1

Down-regulated or lower (259):
Papss1, Slc25a30, Eif3a, Tmed2, Cyp3a18, Apoc1, Sert1, Atp5f1a, G6pc1, Cmc1, Nipsnap3a, Plekhb1, Phb2, Katnbl1, Cyp51, Alcam, Upb1, Akr1c14, Rdh16, Glyatl2, Sdhb, Cpeb4, Ldha, Herpud1, Rpl6,
Ca3, Psmb4, Mrps5, Tars1, Glod5, Serp1, Pecr, C9, Dmgdh, Rpl10, Timm10, Rps6, Plg, Micos10, Hao2, Ahcy, Abi1, CES5, Lman1, RT1-Da, Inhbe, Hmgcs1, Nrep, C4bpb, Ghdc,
Wbp1l, Asgr1, Aadat, Lcat, Tat, Ndfip1, Cavin3, Iah1, Apoa5, Osgin1, Map2k5, Baat, Pigr, Ak3, Mlycd, Slc38a3, Slc27a2, Chmp5, Ibsp, Eef2, Vkorc1, Ebp, Eci3, Nr1h4, Map3k12,
Fyttd1, Slc38a2, Cpt2, Insyn1, Tyrobp, Csad, RGD1561181, Tmub1, Gda, Enpp2, Hspa5, Rpl39, Plpp3, Ddx6, Maob, C1qc, Alas2, Furin, Rps17, Smad5, Dpys, Aldh3a2, Pgrmc2, Chst10, Hectd1,
Napa, Azgp1, Rpl12, Akap4, Wsb2, Gck, LOC120102456, Mvd, Il6st, Htra1, Pdia4, Canx, Rbis, Nlgn2, Klkb1, Ctsc, Clta, Gadd45a, Tuba1b, Abtb2, Kcna2, Retsat, Ehhadh, Smim14, Lrp6,
Hal, Crot, Hoga1, Cth, Dnajc3, Tm4sf4, Cideb, Sars1, Rpl29, Hsd17b2, Acaa2, Fads1, Cd63, Cpne3, Smpd1, Asic3, Ugt2b15, Tmem205, Cp, Pon1, Prph, Tmem175, Ddx24, Acsl1, Me1,
Hadhb, Mpst, Fabp1, Ldlr, Spon2, Hsd17b12, Mgat3, Cebpa, Serpina3n, Hacl1, Hhex, Srsf5, Hmgcr, Sult2a1, UGT1A6, Galnt2, Pccb, Ephx2, Suclg1, Rida, Rrp7a, Echs1, Anpep, Tmem150a, C5l1,
Hsd3b7, Gsta2, Mxd4, Hp, Gabarap, Selenbp1, Hibadh, Atp5mc2, Msmo1, F5, Dynlt3, Scp2, Cxxc5, Selenof, Slc25a25, Slpi, Lage3, Vps51, Acly, Agt, Apcs, Cd74, Abcb6, C1qb, Tob2,
Gamt, Tmem14c, Rps3a, Adipor2, Dusp2, Maf, Slc31a1, Capn15, Amacr, Idi1, Cmbl, Akr1d1, SULT1C1, Adtrp, Serpina3m, Lamp1, Gjb1, Spp2, Mrps33, Acat1, Pdia5, Slc25a20, C1s, Pts, Pcmtd2,
Rbbp7, Popdc2, Bola1, Lamp2, Pabir1, Cldn3, Nptxr, Hmga2, Adamts1, Cycs, Araf, Igfbp3, Cox5a, Icam1, Fgb, Fth1, Pdia3, Atp5f1d, Cyp3a23-3a1, Depp1, C1qa, Acadl, Nsdhl, Alb, Cyp2e1,
Itih4, Ybx1, Cxcl12, Nfe2l2, C4bpa, Serpina3c, LOC120101643, Adora3, Txndc15
